Set: Hippocampus Rna-Seq Cd Gtf2I GSE127723 2
Species: Mus musculus
Database: Enrichr library RNAseq Automatic GEO Signatures Mouse
Study: GSE127723
Set type: genes differentially expressed between conditions of a GEO RNA-seq study

Up-regulated or higher (250):
Mctp2, Hnrnpa3, Eif5a2, Gm973, Mterf2, Ppp1r2, Sec23a, Tmem63c, Efcab6, Ercc6, Fam114a2, Lin7c, Mrgprc2-ps, Secisbp2, Gal3st3, Gm20878, Scn3a, Ccdc88c, Decr1, Tspan13, Actr2, Pou3f3, Gm10146, Bmi1, Ncam2,
Cachd1, Fezf2, Synj2bp, Zfp747l1, Gabrb2, Trim17, Tsr1, H1f0, Xrcc2, Nubp1, Npnt, Rnf128, Ppp3ca, Uvrag, Mcm3, Plekha3, Klhl14, Fam43b, Edil3, Pcdha1, Igsf11, Zfp397, Poglut1, Rpl30-ps9, Csnk2a1-ps3,
Mapk1ip1, C2cd4a, Trim2, Tgfbr1, Cpm, Elac1, Fkbp1b, Acsl3, Ar, Espn, Rbm24, Pcdhb6, Grm5, RP24-267I21.3, St6gal1, Ap4m1, Pacsin2, Ppm1e, Fgfr3, Itpr1, Cdc73, Pex7, Psmc1, Osbpl3, Aim2,
AI597479, Olfm1, Atp2b1, Gm15429, Rab8b, Hapln4, Gm3667, Tmem143, Setd1a, Ola1, Spred2, Pcdh19, Mn1, Gm2026, Bloc1s3, Ankrd12, Tuft1, Gabra1, Hsdl1, Gpr161, Acsl4, Apol8, Brme1, Rpl10a-ps1, Cybrd1,
Casp9, Diaph1, Nrip1, Ube2e2, Sipa1l3, Ephb3, Seh1l, Gse1, Pcf11, Gm20605, Commd1, Fbxl17, Srsf9, Cgref1, Chic1, Zfp579, Galntl6, Coa7, Kctd8, Zc3hav1l, Xiap, Tmem121b, 5730409E04Rik, Rab10, Mettl27,
Sox2, Donson, Gyg1, Ccsap, Dusp7, Bcl7b, Folh1, Gm18180, Ankrd33b, Drc4, Adat1, Dazap2, Grsf1, Snx22, Clip1, Kdelr2, Pcnp, Rmp64, Primpol, Mef2a, Slc4a7, Dnajc14, Zdbf2, Mblac1, Gli1,
Neil1, Cxxc5, Fam117b, Mafk, Mpzl1, Gria2, Ptbp3, Vwa3b, Trim37, Zhx2, Khsrp, Garre1, Zfp870, Snx13, Zfp58, Trim8, Afap1l2, Rbm7, Pou3f1, Slc25a53, Snx12, Cldn5, Maml2, Trpc4, Crybg3,
Dkk3, Rimkla, Ppfia2, Mtmr11, Tmem114, Katnal1, Iqgap2, Ccl21f, Pcdhb21, Pgcka1, Hes1, Slc13a1, Ferry3, Lhx9, Islr2, Pcdha5, Gm10557, Gnpda2, Pcdhga12, Zbtb37, Epdr1, Slc4a8, Fscn1, Nkain2, Uchl3,
Rab30, Synpo2, Mef2d, Sarnp, Drd5, Ccdc74a, B3gat2, Zcwpw1, Lmo1, Rpl15-ps3, Vav2, Prom1, Gtf2h5, Cd2bp2, Neurod2, Gm14419, Zbtb18, Api5, Sfi1, Zbtb2, Mxi1, Pradc1, Foxo6, Frzb, Nans,
Cutc, A330044P14RIK, Timm23, Rnf182, Phka1, Crim1, Mrpl35, Snrpa1, Chl1, Pcdha9, Cenpa, Slc25a51, Nt5c, Zswim6, Kctd12, Zdhhc20, Pgm2l1, Gtf2ird1, Zdhhc2, Kcnj8, Nebl, Gsdme, Bag4, Aamdc, Clcn4

Down-regulated or lower (250):
Acvrl1, Adamts1, Adipor1, Aebp1, Agtrap, Ahnak, AI846148, AI987944, Aifm2, Aldh1a1, Angel1, Aox3, Arfgap3, Arhgap15, B3galnt1, Bace2, Baiap3, Bbln, BC067074, Bche, Bgn, Bmp4, Bmp6, Bmp7, C1ql1,
C1qtnf5, Ca14, Capg, Card10, Cavin1, Ccn2, Cd248, Cd59a, Cd74, Cdkn1c, Chchd10, Cldn34c1, Clic4, Cln3, Cmtm5, Cnn2, Coa6, Col18a1, Col1a2, Col6a2, Col8a1, Col9a2, Col9a3, Cped1, Cpq,
Crip2, Crispld2, Crot, Ctns, D7Ertd443e, Dcn, Dmp1, Dmpk, Dnal4, Dock6, Dpp7, Drc2, Dynlt1b, Ece2, Ecm1, Edn3, Enpp1, Epha8, Esrrb, Evc, Ezr, Fam241b, Fbln1, Fbln5, Fbn1,
Fcgrt, Fhip1a, Fkbp10, Flna, Flnb, Fmod, Fntb, Foxc1, Foxred1, Fxyd1, Gapdh, Gas1, Gfap, Gfod2, Glis3, Gm14418, Gm14421, GM20671, Gm21992, Gm42791, GM9864, GM9987, Gnat1, Golga7b, Gpatch3,
Gprasp3, Gpx1, Grid2ip, Grm8, Gtf2i, H2-T23, H2bc13, H2bc15, H6pd, Hba-a1, Hba-a2, Hbb-bs, Hps3, Hspg2, Igf2, Igfbp2, Igfbp4, Igfbp6, Il13ra1, Ing5, Iqgap1, Iqub, Islr, Itprid2, Kank2,
Kansl2-ps, Kazald1, Kcnh6, Kcns1, Kdr, Kif1c, Lama1, Lamc3, Larp1b, Lgals3bp, Lpcat2, Lrpprc, Lsp1, Man2b2, Mapk4, Mapkap1, Mc4r, Mcts2, Mfng, Mgp, Minar2, Morn2, Mpzl2, Mrc1, Mrc2,
Mrps28, Mtfr1l, Myoc, Nagk, Nfkbia, Nfkbiz, Ngef, Nid1, Nmbr, Notch2, Npepl1, Nsun5, Nup107, Olfm2, Oplah, Oxa1l, Pard6g, Pbxip1, Pcdha8, Pcdhgb4, Pcolce, Pcsk7, Pde5a, Pgam1-ps2, Phlda3,
Phldb2, Phospho1, Phykpl, Pisd-ps1, Pld1, Plekhg2, Plgrkt, Polr2c, Pomgnt2, Ppa2, Ppfia1, Ppihl, Ppp1r15a, Prdm16, Prelp, Prkd1, Ptgds, Ptgis, Raf1, Rai14, Rarres2, Rhof, Rims2, Rnf213, Snurf,
Rpl10a, Rpl23a, Rps4l, Sema3f, Siae, Slc13a3, Slc13a4, Slc16a12, Slc22a6, Slc26a11, Slc26a2, Slc52a2, Slc6a20a, Smg9, Smim1, Smim20, Smoc1, Stat6, Syde2, Tapbp, Tax1bp3, Tdrd3, Thbd, Thbs2, Timp3,
Tjp2, Tmem116, Tmem176b, Tmem192, Tmem97, Togaram2, Top3a, Lcp1, Trhr, Trib1, Trip6, Tsen54, Ube2l6, Ubxn10, Usb1, Vtn, Vwf, Whrn, Wls, Zfp422-ps, Zfp472, Zfp991, Zfyve16, Zic1, Znhit1
